# CRCGN016_MCF10A.WT.HP_24H:H14

Organism: Homo sapiens
Source: Harmonizome dataset Carcinogenome Chemical Perturbation Carcinogenicity Signatures
Set type: small molecule perturbation
Association: gene-small molecule perturbation associations by differential expression of gene following small molecule perturbation
Measurement: gene expression by L1000 assay

barium chloride dihydrate 33.99 um perturbation at 24 h in MCF10A.WT.HP (Carcinogenome)

Increased expression (10):
- AGL (amylo-alpha-1,6-glucosidase and 4-alpha-glucanotransferase)
- AGR2 (anterior gradient 2, protein disulphide isomerase family member)
- BACE2 (beta-secretase 2)
- PRSS23 (serine protease 23)
- NFATC3 (nuclear factor of activated T cells 3)
- GNA15 (G protein subunit alpha 15)
- NDUFS1 (NADH:ubiquinone oxidoreductase core subunit S1)
- OLFML2B (olfactomedin like 2B)
- MED17 (mediator complex subunit 17)
- CAMSAP2 (calmodulin regulated spectrin associated protein family member 2)

Decreased expression (9):
CCNB1, TARBP1, RBM34, SGK1, RPA3, FPGS, GZMM, GGPS1, KRT14
